Organism: Homo sapiens
Source: Enrichr library RNAseq Automatic GEO Signatures Human
Set type: genes differentially expressed between conditions of a GEO RNA-seq study

Up-regulated or higher (250):
MX1, VAPA, GNAI1, MEX3D, NOTCH3, ARHGAP20, TGFB2, RBPJ, IFI35, IFI44L, CDC14A, IFNGR1, EID1, RIGI, CELF2, ZFPM2, PRKAA2, PPIAP11, DHRS2, HSD17B2, IGFBP7, PDGFB, RP11-438J1.1, ITGA1, CMTM6,
HOXA3, PSME1, RFX7, TGFBR2, TRAF5, INHBB, TOX2, FBLN1, POLR2M, PARP9, AIFM2, PSMC1P1, HDAC4, SBK1, RHOBTB3, EMILIN1, CEMIP2, IFIH1, KCNJ4, SLC1A1, TMEM150C, DNAJC15, ACVR2A, RARB, NIPSNAP2,
KLHL5, IFITM1, PKDCC, IFI27, MEIS1, TSPAN18, EID3, CITED4, IFIT2, MOCOS, MAN2A2, RAB20, PKD1L1, IRF9, SPOCK2, TRMT44, CROT, TNS3, NFYB, MPZ, DNAJB6, IGFBP5, TMX2-CTNND1, TLE1, MALT1,
SAMHD1, TLDC2, PLEKHA1, IFIT3, BMERB1, CTD-2369P2.12, LAMB1, PRRT4, ABHD14A-ACY1, ARHGEF28, AJUBA, RTP4, PRKAR2B, ST3GAL5, OGFRL1, ACOT1, ABHD8, RP11-815J4.7, P3H2, IFITM3, PRKCE, CD1D, PARP14, RP5-850E9.3, ACAA2,
FSD1, PHF21B, GNG11, H2AC19, ADM, SH3RF3, TCF4, CCDC116, CLDND1, C18orf32, NPIPP1, DIS3L, PTPRM, NCKAP5, B4GALT6, HDIP1, FBXL14, SCD5, IER3IP1, SECISBP2L, ABCG2, LRRC37A, FRMD4B, TXNRD1, RP11-38C17.1,
MB, AC009060.2, NUAK1, H3P16, PMS1, NR2F1, MX2, MGMT, RASSF2, IFIT5, NQO1, SS18, FOXF2, HTRA3, CCND3, IGFBP2, EXOC6, FZD2, CYTL1, IRAG1, ADAR, OAS3, TECRP1, SLITRK6, HYI,
SIPA1L2, PALD1, ATL2, ETV4, GLI2, P2RY6, IFI6, RBM24, BST2, FOXQ1, THRB, RP11-145E5.5, LAGE3, GPR15, PLSCR1, PHF2, SCAMP5, MPHOSPH6, CRY1, RAP1GAP2, FZD6, ISG15, CPLX1, FZD7, ETV1,
IFI44, DDX60, TMEM100, AP000295.9, CYP1A1, EEF1A2, ZNF423, ADGRL1, LIMCH1, CAMK1, SLC14A1, LRRC8D, STAT1, TBXAS1, OAS2, BMP4, SEMA4D, NXN, LEF1, MAP3K5, RFESD, FILIP1L, EPSTI1, ERFE, RSAD2,
MMD, ANKRD12, STRA6, MCAM, HOXA5, TREX2, GDF7, GNG4, RP11-497H16.5, UNC5A, LHX2, TRIB2, HMGB1P5, GGT5, NFIA, EEPD1, ITGA8, PHF10, OASL, PPP1R3F, CCL5, USP18, ZFHX3, CYP2S1, CEL,
NPIPA8, AMPD3, GPR3, SHANK3, OAS1, LGALS9, NPAS2, IGSF1, ZSCAN29, GPRIN3, LRRN2, HNRNPLP2, RP11-12A20.7, ARL6IP6, HIP1, FOXF1, NKX1-2, DPYSL5, IFIT1, ANKIB1, ABCC2, CYP26B1, TIGD2, FAM120C, F2R

Down-regulated or lower (250):
A2M, ABCA1, ABI3BP, ABLIM1, ACE, ADAM23, ADAMTS12, ADAMTS6, ADGRL2, ADGRV1, AGT, AHNAK, ANKRD34C, APOC1, ARHGAP32, ARMCX2, ARSL, ASAH1, ATP2B4, ATP8A1, B3GAT3, BAIAP2, C16orf54, C3, CA13,
CADM1, CALB2, CBR1, CD33, CD63, CD70, CD99, CDS1, CDYL2, CEP126, CES1, CFAP74, CFH, CFI, CGNL1, CHD7, CHFR, CHI3L1, CHI3L2, CHRM3, CIMIP2C, CLDN11, CLIC2, CLU, CMB9-22P13.1,
COBLL1, COL16A1, COL1A2, CP, CRABP2, CREB3L1, CRISPLD1, CRYAB, CSKMT, CTD-2583A14.9, CTSB, CTSW, CXCL12, CYP27C1, CYP2R1, DDX3Y, DHRSX, DMKN, DNAH7, DOCK4, DRC9, EDARADD, EEF1G, EFEMP2, ELFN1,
ENOX1, ENPP1, EPHA5, ERGIC1, ETV7, EVC2, EVI2A, EYA2, FBLN5, FBXL7, FHIP1A, FKBP11, FLRT3, FMN2, FMOD, FOLR1, FPR1, GABRP, GAREM1, GPC6, GPNMB, GPR158, GRAMD1B, GTPBP6, HDAC9,
HHAT, HHLA1, HLA-DPA1, HLA-DRB1, HLX, HOXD3, HSD11B1, ID4, IGSF9B, IL31RA, INMT, INPP4B, INS, ITGB2, KCNA7, KCNJ5-AS1, KCNK6, KCNN4, KCNS3, KCTD4, KDM5D, KIAA1549L, KIF26A, KLHL4, KRT15,
LAPTM5, LGALS1, LOX, LRRTM4, LUM, MAGEA3, MAN1A1, MAP9, MGP, MGST2, MME, MMP16, MOCS1, MPP1, MT1F, MTCL3, MYO1D, NCAM1, NEFM, NLGN4Y, NOG, NPHP3-ACAD11, NPR3, NRG1, NTN4,
OAF, OCIAD2, OLFML3, OSBP2, OSBPL6, OTUB1, P4HA2, PAG1, PAMR1, PARP8, PBX1, PCLO, PCOLCE2, PCSK5, PDZD2, PHETA2, PHEX, PIP4K2A, POLR2G, PPFIBP2, PPIAP22, PPM1H, PRDM5, PRDM6, PRKY,
PRR5L, PTGFR, PTPN22, RAC2, RAET1E, RAI2, RARRES2, RGS2, RIMS1, RINL, RP11-295K3.1, RP11-745O10.4, RPS4Y1, S100A16, S100A4, S100A6, SALL2, SASH1, SELL, SERINC5, SERPINA1, SFRP4, SH3D19, SHROOM3, SLC22A15,
SLC24A3, SLC25A6, SLC5A3, SLPI, SNCB, SORCS2, SPANXA1, SPANXA2, SPARC, SPTLC3, SRPRA, SRPX, SYNE1, SYNM, SYT1, SYTL4, TANC2, TBX15, TENM1, TESPA1, TGFBI, THY1, TIE1, TMEM191A, TMEM200C,
TMEM255A, TMEM47, TNFAIP6, TNFRSF9, TNIP3, TRABD2A, TRPS1, TSPAN13, TXLNGY, USP9Y, UST, UTY, VGLL3, VIM, WASF3, XDH, XXBAC-BPG116M5.17, ZEB2, ZFY, ZNF320, ZNF385B, ZNF826P, ZNF880, ZNF90, ZSCAN18

Gene list: Identification Sin3B Regulated Quiescence GSE121857 3
Study: GSE121857
